Organism: Homo sapiens
Source: Harmonizome dataset LINCS L1000 CMAP Chemical Perturbation Consensus Signatures
Set type: small molecule perturbation
Association: gene-small molecule associations by differential expression of gene following small molecule perturbation
Measurement: gene expression by L1000 assay

Increased expression (2):
CASP10, ABCB9

Set: vatalanib
